Organism: Homo sapiens
Source: BioGRID ORCS
Library: TKO (Toronto Knockout) v1 (CRISPRn, knockout, Cas9)
Format: Pool, negative selection
Genes scored: 16975
Analysis: BAGEL
Hit criterion: Score.1 (Bayes Factor) > 3.0
Study: MacLeod G (2019), PMID 30995489

Hits (2901):
KPNB1, ECD, TULP4, PPM1J, NDUFAF3, PDCD11, TINF2, IARS1, KAT8, LSM7, MYC, SSU72, XPO1, SMC2, COX10, ELL, RNGTT, PSRC1, COPA, CSTF1, S1PR3, DDX20, TUT1, SRSF1, NAA25,
FTSJ3, PWP2, WDR33, METAP1, DHX37, EEF2, DDB1, RPN2, ELP5, RPS5, TBCD, SOCS3, POP5, CENPW, CENPM, SIGLEC1, TM2D2, MASTL, NUCLEOLIN, CCT2, TUBGCP2, ATP6V1A, ACTR10, FARSB, FASTK,
PDE4DIP, DDX52, NDUFS2, RHOA, UBA1, PES1, LRR1, SPTLC2, DYNLRB1, TMEM238, CTDP1, MTG1, PSMD3, IMP3, TXNL4A, C8orf33, ERCC3, PSMG1, MVK, GTF3C5, ATP5F1D, POLR2H, SLFNL1, FBXL6, C17orf100,
HGS, TIMM50, OXLD1, GTF3C1, ATL2, TAF1B, SREK1, SNAPC2, POLG, CCNB1, SLC39A13, VPS28, QARS1, SLC35B1, INCENP, PMPCA, FLCN, RCL1, DDX46, HMBS, MAP2K7, SURF6, TIMM22, VCL, LIN7C,
SF3B1, NLE1, SMG9, SLC6A18, MAK16, SF3B2, LUC7L3, CLSPN, MRPS24, ODAD3, KCMF1, NUP205, TEDC1, GPAT4, SPC24, USPL1, EIF3I, VARS1, COQ4, PELO, CHTF18, HINFP, NUDT21, SPC25, DYNLT2,
ZBTB3, RUVBL1, ANAPC2, CCT7, RPA1, KIF11, DIS3, DONSON, AIRIM, FLNB, ENO2, PKMYT1, ILK, HAUS5, ZNF622, KDSR, CCT4, IBA57, U2AF2, EIF4A3, GNL2, NOL10, RPL18, ACLY, LTO1,
PRP4K, MRPS26, VPS33A, WDR70, KTI12, ALG11, FBXW11, ADAMTS10, MTFMT, POLA2, MIPEP, MRM3, POLR2C, CIAO2B, NAPA, MARS2, HBS1L, WWTR1, BUB3, MRPS14, PAK1IP1, SMAD9, TSPAN33, ARCN1, TRIP13,
CCNK, CKAP4, XYLT2, VEGFA, HSPA14, RRS1, SCAP, PNPLA8, CCND3, TPD52L2, POR, CLDN23, B4GALNT3, SLAIN2, TRIM37, MRPL9, QRICH1, NOPCHAP1, RAD51C, CNOT9, MCM3AP, ELP6, MRPS35, BRAT1, TMEM184B,
ANAPC15, ISCU, BPNT1, ELP1, ATP2A2, SIKE1, FAM20C, BCAS2, ORC5, TERF2, TOP1, PSMA5, BIRC5, CARS2, THOC2, DHX15, BUD31, ILF2, OR5AU1, POLR1A, COG2, DNAJC9, HEY1, MYBBP1A, CHMP4A,
RTF1, SARS1, ZNF34, DNAJA3, PRMT5, COQ3, TSPAN4, ANAPC4, EML3, POU2AF1, MIOS, EFTUD2, LAS1L, INTS3, SYS1, BICDL1, SLC47A2, YARS2, MRGBP, WDR55, H2AC21, NAPG, PDCL, AURKB, RIOK2,
CDT1, INTS9, OBSCN-AS1, CNOT3, SHD, CD151, PFDN2, YJU2, SPMIP9, NDC80, TLCD1, EVA1A, MRPL19, AASDHPPT, GPSM1, CENPA, PFKL, PDCD7, DBR1, GCN1, SNRPD3, SURF1, TBCE, HJURP, DGCR8,
VRK1, RNF40, UTP4, CCNA2, CDC16, DPAGT1, NUP188, CALU, ROMO1, MATR3, XRN2, C12orf43, PRPF3, PRKAR1B, SAE1, SLC19A2, RDH5, KDELR2, TMEFF1, ANAPC11, TBP, RANGAP1, MCM3, CDK6, KLHL36,
INTS7, SLF1, GLI1, MAN1A1, POLR3K, XPNPEP1, UBA2, PGAM2, KIF18A, RMP24, TSR1, GARS1, SSBP4, CIAO1, BOP1, PSMA1, CHMP6, CENPP, TUBD1, SRSF7, POP1, TMC3, NCAPG2, INTS8, INSIG1,
MED29, SLC33A2, NUFIP2, POLR3A, TRAIP, ADRA1D, NOP14, TONSL, SLC12A6, AARS2, CLEC12B, NDUFB11, SOD1, SLC18B1, NR1I3, EXOSC6, TRIM4, OSGEP, TSPAN3, WNK1, PBX1, POLR2F, APBA2, KAT2A, CDC123,
SLC4A9, ERCC1, CPSF6, SNRPB, PGBDF, MRPL45, LRRC43, POLR1C, MFAP1, SRBD1, CIAO3, INTS4, SMAD6, PPP1R15A, DDX55, SAC3D1, CD160, METTL16, PSMD1, NDUFB10, PTGIS, ATP6V1G1, LTC4S, NAA15, TMEM229A,
VIL1, NMT1, TAF5, COQ6, TIMM10, SF3B4, CFAP45, GADD45GIP1, PITPNM2, SCNM1, HOXD13, ATP6V0D1, VPS52, EPOP, KIF23, NT5M, SYMPK, ZNF786, PI3, PSMA2, ALG2, MED21, RPN1, VPS25, AAMP,
MRPL27, RNASEH1, POLR1B, ETV6, CSRP3, RRP9, BYSL, HTT, IPO11, DAD1, POLR2L, NUP107, SLC25A10, LCN12, MRPL53, RPUSD1, SLC25A37, HSPA9, PPIL4, CRAT, EAF1, ZFP41, AACS, DNAJB11, CYC1,
DRAM1, SETD9, UBASH3B, DSN1, POLR1D, ARPP19, TCEA2, C2CD3, AKAP13, CATIP, PLPP5, RNASEH2A, KANSL2, GNB4, HSD17B10, MED11, YARS1, DSCC1, NXPH4, SERTAD1, BAP1, DPM3, NELFA, ELAC2, RPS2,
ANHX, GEM, NPLOC4, SPTBN5, SYNGR4, EIF2B5, ZBTB11, YTHDC1, NOP56, SART1, CNBD1, SDCBP2, RARS2, SON, CABP4, CAPN11, TRMT61A, PDCD2L, AP2S1, RNF213, LGI3, PSMD13, IL6R, DDX41, BUD23,
CHRND, CLIC3, DDN, POLR2E, HNRNPM, RPL31, MMP25, CENPE, TRMT5, OVGP1, KYAT1, NELFE, DDX18, PLAC8, NDUFB9, PRKRIP1, SF1, LDB1, MYG1, ZFPM2, ATF7, CALCOCO1, POLR2D, ARID2, FNTB,
BCL9, SLC15A4, AGO2, PPP1R8, GJD2, RNF166, NAB2, CHMP4B, PSMB3, SLC29A2, PEX11B, INTS6, MKLN1, SERPINB6, OGDH, CHRNB1, SP1, GALK1, NCAPD2, HBQ1, CDCA8, ADCK5, PAXIP1, PIH1D1, CDC20,
PPM1G, ERCC2, CNP, CH25H, PRPF19, SPINT2, NPAS2, FICD, CRTC2, ICMT, UTP18, MRPS17, USP7, ENTPD2, RPP40, USP36, TEFM, CENPK, HCCS, PTGR3, WRAP53, EIF1, RHOC, GPBP1, UBASH3A,
ATP23, MPO, PNPT1, SLC13A2, CAPN10, TBX4, PFN4, HRH3, OR1L1, ARFRP1, WDR83, PLEKHG5, MPHOSPH10, TAF12, KDM5B, COG7, GFM2, NINL, DCLRE1B, ANKRD63, RRP15, RFX4, HAUS3, BRF2, BPGM,
USP39, SEH1L, THAP11, DNTTIP2, PTCD3, MIS18A, HCFC1R1, SKA3, USP21, UBTF, LAMTOR2, PLCB2, PUF60, PPM1N, ATXN7L3, PDS5B, MIEN1, MYBL1, NOC4L, PMPCB, UBA6, CEP152, NEIL2, THSD7B, ATP5F1C,
ZNF394, GET4, ANKRD34A, TCAP, STAC2, PAN3, CCT3, CCND1, SUSD4, NDUFS3, SMDT1, BCKDHB, PPAN, SMG7, ALOXE3, GRSF1, CHEK1, SPDEF, DLX2, GRK6, ZCCHC9, NUP43, VCF1, UTP3, SKIC2,
RAVER2, ARHGEF40, SUGT1, TMEM63B, MELTF, MRPL11, CFAP90, CD84, TLN1, ATP6V0B, NEU3, TRA2B, MRPL54, SRP72, ERCC4, NBAS, GLA, NSL1, MUC6, CASS4, BABAM1, RASA2, RNF168, LIN52, DNMT3B,
FOXK1, SARM1, CPVL, TMEM184A, ZZZ3, ALKBH7, HASPIN, NAE1, PRLH, FARS2, ISG20L2, MPLKIP, WDR3, RASD1, CENPX, RAB5B, GTF3C2, NAA60, IFT57, ARL16, EXOSC3, PRRC2B, UTP6, MIS18BP1, ACAP3,
FSCN2, SPDL1, FAHD1, RNASEK, MLLT1, TRNAU1AP, PTPN21, SYPL2, LYZL6, DNAJC11, NRDE2, PIGM, DDX23, IL36B, POLRMT, SYTL1, MEF2C, HOXD11, FGF20, FOXRED1, NSMCE3, HDAC3, MED6, OR11H6, TSLIG3C,
ACACA, GNL3, PCMTD2, NDOR1, HSCB, SEC13, CHMP2A, LSM4, MTARC1, NUAK2, ACTL6A, ZNF106, HLA-DMA, SORBS3, VCP, ADORA3, HOATZ, PUM2, DESI1, PTPRC, PRSS50, MED30, WARS1, DOCK10, CPOX,
OGN, STC1, NUP88, MED4, GOLGA3, POLR3H, SMNDC1, MRTO4, CACFD1, C1orf216, MED12, APLP1, DDX21, GINS2, DNM2, ADORA1, POP4, CS, NFKBID, HOXC4, SKA1, RNPC3, MAML2, CCNH, SMG1,
ABCB8, SCO2, GUK1, FIP1L1, B4GALT5, FLYWCH1, SYNE4, TTI1, POLM, RARS1, DEPDC4, FKBPL, TRMT6, SMC5, GJC1, ATG16L2, TNPO3, CARNS1, TRIB2, ARHGEF12, GAA, CENPF, IQSEC3, ALKBH5, FSTL3,
NCS1, AREL1, TLE2, SDHAF3, SART3, PIGF, KANSL3, RBM28, KIF18B, SSC4D, FAM221B, SMC1A, YEATS2, LPIN1, TIMM29, MRPL22, IFI27L1, GOLPH3, CENPO, REN, MOXD1, NOTCH2, SLC35D3, RPS6, MMP28,
S1PR4, MAP3K7, PAQR6, HELZ, CLASRP, GJB3, PSMD14, NAT10, IPPK, UPF2, TNR, CSTF2T, RPH3AL, RPP21, SPOUT1, DHX33, PRDX6, TESK1, UPF1, LAYN, MRPL43, CRABP2, DGKQ, NUMA1, KRT3,
SLU7, GK2, NCAPH2, MSL1, DOCK5, LRRC1, FMR1NB, SNRNP35, FABP3, HNF1A, GGT7, EPO, NTAQ1, COPRS, SRM, C7orf25, UQCRC1, IGFBP6, GCNT3, TJP3, BMP1, MRPL20, EXOC7, EPRS1, KNTC1,
BRIX1, SMG5, BUB1B, PPP1R11, LRP1B, HUNK, NAA20, THAP1, EEF2K, TAS1R3, TAF5L, ZFP69, SLC4A1, EIF2S1, NKX6-3, MPDU1, FADD, SLC12A5, MCM10, SYNGR3, MOBP, NADK, TRIM33, MCM6, UCP3,
KAT14, QSOX2, PSMG3, KDM2B, PPP1R18, RP9, SAMD4B, EIF3A, PLSCR1, MAGT1, LRPPRC, LSM14A, OR2W3, WARS2, TAF2, PIK3IP1, SERINC3, PDRG1, PCED1A, FUT7, MLX, RBM12B, PIPOX, TP53AIP1, SLC34A3,
FAM110B, SLC66A1, RPA2, NCAPG, MAPK15, HES7, MTSS2, KIF7, C9orf50, RBM48, MTHFD2, RFC4, CLTC, C2CD5, LAX1, ZFYVE19, MLEC, RPL38, LTB4R, RPS15A, FMOD, PALS2, DYNLL2, DTL, TMEM59L,
CD7, TCP1, PTBP3, HCFC1, GTF2A1, ALG1, CLASP1, PRR14L, GANAB, VARS2, POLA1, CEP57, ILKAP, SOS1, CNOT4, DNAJC5, INTS15, KLHL35, ETV1, WDR82, EFL1, PUS1, RABGGTB, MRPL1, SCGB1C1,
NIP7, NARS1, CD79A, OPA1, IARS2, PPP4R1, KIF2C, BBS9, PSMA3, OR9G1, EEF1AKMT3, SMCO2, TAF6, PMF1, ELF3, USP35, CCT6A, YIF1A, DLG5, SAFB2, METRNL, MMD2, SMO, IL25, SMG6,
SRPK2, SOWAHC, BSG, PNMT, FPGS, CTR9, MAD2L1BP, RPE, GCGR, ACSS2, EXD3, POLE3, RDH10, GLTP, PPP2R1A, RAE1, LDHA, TMOD1, CHCHD1, DDAH2, GPR6, RAB24, NSMCE2, TRHR, NUP133,
PKN2, PRPF40A, ICOSLG, PRPSAP1, RPL36A, RPL19, SENP6, CMIP, SPHK1, CKAP5, EXOSC8, PIP4K2B, LRP1, MOB1B, ARPC4, NUFIP1, ZNRD2, MRPL57, TXNDC2, CENATAC, EZH1, SNRPD2, SRFBP1, GAL3ST2, CYB5R4,
LMNB2, SASH3, NDUFAF5, GJC3, AQP5, ATP6V0C, EFEMP1, CACNB1, ARG1, DOT1L, MAPK8IP1, B3GALT2, ADIG, CARD10, CABLES2, TEX10, DES, BARHL1, TMEM107, IMP4, SAXO6, CYB561A3, SPG7, MLST8, ADGRG5,
TUBGCP6, CORO1B, MSI2, HEXIM2, AEBP2, SLC25A20, USP32, CHD4, PRDX1, CRK, CLEC3B, PSMA7, HAPLN3, NRF1, TRPV3, SPEF1, MAGEF1, MUC21, TAF11, KLHL11, CPAP, ITPKA, NT5C, MRPL46, C6orf163,
NCBP3, PDPR, FBP2, GJD3, GBF1, DNAH17, PLEKHM2, DDX39B, WEE1, U2AF1, BACH1, SLC43A2, WASF2, COQ8A, DHX8, PAX2, SYVN1, RANBP2, PSMD12, SLC26A10P, CCDC159, MATK, SERPINC1, KIF5A, SNHG28,
CILK1, CA4, BANP, FASN, SUPT5H, SEC14L6, SNRNP48, MOAP1, HIGD1B, KIF22, SYNGR1, MRPL18, OXA1L, GAL3ST4, SS18L2, TIPRL, PDP1, PILRA, CYTH1, CTSO, RALY, TTF1, REST, CPSF3, FBXO41,
GPSM2, ERICH5, RPS19BP1, PNN, LGR5, CERT1, APOL4, CCNDBP1, RBM19, COPS3, NEK10, NFS1, MPHOSPH8, WDR43, HJV, UFSP2, RBAK, PSMB1, SNUPN, MFSD12, GHRL, ZNF696, ZNF384, ATP1B1, HINT3,
HYLS1, OR56B4, RPL7, IDNK, NCMAP, RPS9, ALG3, CFAP20, NUP58, PPP1R35, PDLIM7, IGFALS, ATXN2L, SDE2, SPAG5, FZR1, SRP68, GET3, CEP120, AP4M1, DLX3, LRRC27, TTK, COG6, PNO1,
MRPL34, PIGS, AMZ1, PTH1R, NHLRC4, BST2, FAM50A, TMEM97, CFAP210, PRSS27, AMIGO1, THYN1, YPEL2, TIMM44, TMEM116, SCARF2, VPS33B, PLK1, GSX2, KRTAP13-4, ACTA1, TGIF2, DST, AURKAIP1, CHP1,
MRPS7, ACTL8, FBXO47, RNF181, FAM32A, BIRC3, ADAMTSL2, RNF10, PCBP1, KATNA1, HOXD8, ZUP1, NAP1L2, HDAC2, PLEKHO1, RPS18, TGM5, NFASC, OSCAR, TIGD3, RBM25, ERLIN2, CLC, TRAPPC4, PPP6C,
MRPL13, DCTN3, SNIP1, RCOR2, CDK9, SNAPC3, HLX, FLII, RAB30, FAM107A, HTATSF1, TMEM169, NVL, LYRM7, GDI2, RHOBTB1, COX5B, NPVF, PSMC5, PEG10, MYOT, DIDO1, ABCD2, MCM4, DPP7,
SMAD1, TTC27, U2SURP, NME3, ZNF143, SPNS3, NLRP2, HAPSTR1, H2AX, BFSP2, ETV7, IDI2, GPR146, RHPN2, CD44, MPV17, TCTN1, ARHGAP24, NRARP, VIT, MAPK1, DRC12, PGAP4, NIPSNAP1, FZD5,
CFAP54, SLC52A1, PLA2G1B, FBXL20, CEP295, WIPF1, RMP64, CFAP77, CENPT, HIGD2B, EPB42, S100A2, SPTSSA, MICAL2, STK25, B4GALT3, MRPL42, IL17A, ATP5MG, PRR7, RAB2A, GPS1, PHYHIPL, USHBP1, SCAMP3,
HOXA10, MRI1, SDC4, KPNA2, ARMC7, MRC2, MYH7, UTP25, MARCHF10, FGFR4, DAXX, KLB, RRP8, TUBB1, SNX21, TCN2, GLUL, MYL2, MICU1, IFT20, CRCP, MAFA, PLD6, TBC1D13, GALNT18,
PRR19, CIMIP1, FAM219B, ZPR1, KLF1, SLC7A6OS, INHA, OR14I1, RHOV, MDN1, SCAMP5, TBC1D20, BHLHE23, NEUROD2, GET1, COPB1, USP1, INTS2, IFITM10, CYP2A7, SELENOH, ETNK1, ING5, ZBTB10, ISCA1,
TAS2R13, FGFR3, RPL11, LRRN4CL, COX15, SAMM50, GLT1D1, TIA1, DDX39A, TSLIG1, PKN1, ZBTB37, MRPL4, ACTG1, ING3, HYCC2, SNAPC4, ZNF575, NRG4, HOXA3, PANK3, ADM, E2F1, CBLIF, TGM3,
PPP1R16B, ITSN1, MYDGF, KLHL7, SUSD3, COL6A1, ACP6, ATP5PB, XAB2, XTBD1, VHL, PET117, SETD1B, CARD9, TRMT61B, SLIRP-OT1, ASB16, C1QBP, SPAG9, IGF1R, PPP1R27, RXRG, TMEM141, BTBD19, RPL3L,
MIS12, TBCA, SYCE3, CXCR2, UBR4, COL20A1, MTUS1, TTC7B, MAEL, ZNF395, UBL5, MAGEA11, ALKBH6, NEMP1, RFLNA, RPP38, CD300LG, TBC1D24, TFB2M, P4HA2, AVPR2, DKKL1, CIMAP3, SLC12A4, SUN5,
COPB2, NGRN, BMP7, FBLN7, DDX42, MRPL51, FGL1, CSPP1, DHX9, GPN1, ARF3, ADAT3, PCGF2, ZBTB18, GLIS2, ZP3, PTTG1, SLC25A31, UBE2F, TDO2, S100A7P3, GTPBP8, LIMS1, NUP153, IFNLR1,
GGH, RBM43, TMX2, GSTT1, DNHD1, FEN1, ATAT1, MCM5, FADS3, TIMM8B, TAAR5, PLP1, MMP17, MROH6, ZNF382, B3GALT6, DLGAP5, SLC4A7, BRD8, FAM186B, CREB3L1, KCNA5, BOK, TOM1L2, SLC35F6,
PARVB, CHD8, NOL4L, IGFBP1, OR52W1, FBXW2, TULP1, DYRK1A, SNRPF, LYPD6B, ZC3H8, ORC3, CCL11, MRPL39, ERF, SHOC2, USP47, METAP2, CADM4, CREG2, GREM2, FANCC, PSMB4, SKIDA1, TICRR,
FARSA, ETF1, FUT6, SIRPG, PTDSS2, TEAD4, WDR77, GAL, THAP10, MRPL37, KCNK4, SCO1, PRRX2, ZNF408, OR10G2, CHDH, SLC25A45, SPRED2, ZNF503, ALG14, ERGIC2, LCE3A, BRCA2, BATF3, PAFAH1B1,
CARNMT1, CDC25B, AKT2, ATG101, TWNK, TFR2, PHF2, OR1N2, MEAF6, VDAC2, CBX4, ATP9A, RBP4, MRPS30, LIG1, ALDH3B2, ZMYND8, ZMYM1, SLC51A, SLC45A3, ASF1B, ARNT2, ICE2, RYR1, KIF25,
CDK5RAP2, WDR74, TNFSF14, MSMB, NDUFV1, NOP16, CTNS, METTL14, TRIM65, TBXA2R, ANKRD33, NABP2, ZNF16, VEZF1, LMAN2, B9D1, RFC2, RPP25L, CNOT2, MTMR7, BLACE, UTF1, TMEM140, HARBI1, UCMA,
PRPH, NR2F1, ZNF385A, LYNX1, SLC24A3, PBX3, ETV4, SUMO3, KCNA2, CEBPE, RPS6KA4, CTDSP2, PPP2R5A, PARD6G, BRI3, NUBPL, PMP22, FGFR1, MEPCE, RALB, TMED9, ZNF747, STXBP6, SPMIP2, EPCIP,
RPL27A, S100A5, CYP26B1, MYCBP2, EGFL7, DNMT3A, CNGA3, VXN, CTC1, POLR3C, SDAD1, SLC25A3, ZBTB38, ESRRG, SLMAP, DBN1, KRT222, CCDC89, LPAR5, SIGLEC10, NCBP1, RCC1, NDUFB6, RND2, MICOS13,
HIPK3, SLC7A11, ZNF17, DNM1L, LIG3, PSME4, LAMTOR5, SRRD, FDFT1, DDX51, PTPRCAP, MUCL1, MIOX, H1-1, KATNB1, SPRYD7, SLC27A1, DLGAP3, GIPC2, DDOST, CA6, TUBGCP5, SNX19, RASGRF1, TTC22,
FGFBP2, CTNNA3, CCDC183, UBE2L6, CDC73, PI4KA, TCHP, PSMC3, UTP20, MGME1, ALAS1, TTI2, SLC75A1, ATP5PD, MEIS1, HSD17B12, OR2G6, HMGA2, BMS1, HTRA3, NARS2, TM2D1, FIBCD1, DTYMK, SEL1L,
SLC38A8, TMEM240, IGSF3, TUBG2, CYTL1, HAUS4, RPL3, ALDH2, PHF14, UTP23, UBE3D, EEA1, RPL28, PIP4K2C, PPP2CA, RANBP1, GLI4, EBNA1BP2, FAM209B, FAM161B, MAN1B1, KDM1B, RPS27, MAP3K1, RABGGTA,
MTA2, TIMMDC1, CTHRC1, TTLL4, ST3GAL1, PTPN6, GPR148, EVA1C, CXXC5, NEUROG3, XRCC3, ZNF335, JPH1, GPRIN2, TJP2, SQLE, ZMYM3, URM1, CAPN3, GPX8, ACTB, OTOP3, COX14, MFSD11, GAS8-AS1,
CST2, SCNN1B, CCDC85C, OR8A1, URGCP, EIF3B, DUSP6, SLC25A28, ADPRH, EVPL, TBL3, EIF3K, DNA2, ARHGDIB, KRTAP20-3, PRDM16, ATP9B, C19orf53, MACF1, CENPQ, POLR2I, TAS2R60, VWA5A, PHACTR4, SLC16A8,
PLCE1, KRI1, PRKAR1A, LRP6, TAP2, SYN3, MAPRE2, OVCA2, ZNF853, CHRAC1, CC2D2B, PSMA4, LCE5A, CAMKK1, TUBE1, CACTIN, KCNE3, ANTKMT, IL10RB, DRAP1, HSPA5, FASTKD4, OR7D2, GAB2, PI16,
GOSR2, DR1, PRRT4, FBXO25, PSMB5, ASB4, GCNT1, TRAPPC3, MGAT5B, HMGCS1, TOMM40, KLRG1, MRGPRF, BAZ1B, NME6, PPM1D, CDC34, FEM1B, RRP1, CKAP2, DPY19L4, TBX6, PSMD2, ZDHHC12, WDR73,
UNC119B, ACAA1, CATSPERD, SP6, ACAT2, CYP8B1, RPS29, GHRH, RBBP8, ZSCAN22, B3GALNT1, PCNA, MFN2, NIPBL, CFAP119, OR2T6, PPP1R12C, DAZAP1, GPKOW, LRATD2, PRPF39, EPS8L1, ZBTB46, SLC3A2, HCFC2,
NDRG1, GGPS1, KRT79, FBXL2, LINC01559, DND1, GPR62, RFXAP, GEMIN2, NCKAP1, EMCN, CDC42EP2, TMEM219, RPS13, ARK2N, ATAD5, CHAD, ROBO2, NGEF, GM2A, MYD88, RAB1A, AMZ2, KLF16, IGFL3,
PHF1, POLR3F, ANXA2, RPLP0, HYPK, LKAAEAR1, PMVK, POLE, SNX11, MRPL12, TMEM212, C1QTNF5, NSMCE4A, DPH1, BSDC1, TIPIN, GPANK1, YRDC, CTSE, GNAT2, TAF10, CEP131, ERGIC3, RFWD3, SLBP,
LINC02897, NIPAL2, NHP2, CACNA1E, THEM4, NTF3, BCDIN3D, DDX5, CPSF2, ARMCX6, TMC6, FBL, QPCTL, MRPS10, PGBD2, INTS5, NME2, RPP14, KPTN, ULBP2, CNBD2, ATPAF2, TCF25, BPIFB4, HSPB8,
ASCC3, ARHGDIA, OARD1, ST3GAL2, HUS1, OR52A5, CTNNBL1, OR5A2, USP37, TANGO6, DHDH, EIF4H, SNRNP70, ADISSP, GIGYF2, RHOBTB2, TMEM102, MMRN2, NCAPD3, IP6K1, TMEM222, LCE3C, PRMT6, CKAP2L, RUVBL2,
CPNE8, CYP3A43, ACSS3, B3GAT3, SORT1, SPRR3, DPM2, C2orf68, BMPR2, CLSTN3, BDP1, MYO1C, CTXN3, NEURL2, ATOSB, APH1B, RTTN, PSME3IP1, INSM1, UQCC3, NDUFA12, MAP10, RPL10, TMEM9, ADAT2,
WDR18, CHAF1B, SLC25A39, VMA22, EIF5, SPTBN2, KISS1R, PCID2, MLF2, KMT5A, CAPRIN2, DYDC1, TMEM71, TBCC, CALCOCO2, CLDN7, PRMT1, ZNF830, FAM78B, NUP214, TARS1, REXO4, HSD17B11, ZNF93, LINC01556,
TENM4, NCOA1, RASGRP2, STX18, POP7, ADAR, SARDH, TFB1M, LAMB1, SBK1, C19orf25, TRIM29, SNRNP200, LMOD1, CHCHD6, PPP1R12A, TNNC1, CEL, THY1, SGPL1, UBE4B, AARS1, SPCS3, CAP1, BCL6,
CCT5, EPN3, YBEY, SOST, HNRNPH1, METTL26, STOM, PSMC6, C2orf72, CTSS, C8orf76, PALB2, NEXN, MBOAT2, SKIC8, PTPN11, USP13, PLEKHG1, PIWIL2, CALY, SRSF3, ACTL6B, SDCBP, KCNIP2, NMI,
EAPP, ARV1, NIPSNAP2, AP2B1, TRIM14, CPTP, KHDC1L, THRAP3, OAF, NACC2, DHX36, LOXL1, POLE2, MATN3, SMC4, EIF2A, RHOT1, FGFR1OP2, TMED10, TLR10, WNT3, AHSA2P, TSPAN11, CATSPER1, ZNF57,
PRODH2, SF3B5, TMEM98, E2F6, CLMB, HUWE1, OXSM, TOMM40L, TBC1D23, YAP1, PIEZO1, WDR5, ALYREF, SSH3, HSPBP1, PXN, MON1B, ITGB2, HRAS, CRIP1, EID2B, HNRNPA3, KRTAP10-4, TRMT2A, NDUFA13,
E2F4, SRPK1, MFAP2, SLC16A6, DNPEP, XKR6, KY, USP43, WDR5B, NT5C1B, CDC5L, GPR35, GMEB2, FOSL2, SMARCD2, SFN, GTF2A2, FOXR1, ATP5F1A, PDE6G, SCUBE2, MTMR2, PSMB7, EXOC3, TRMT10A,
C4orf17, COA5, BTN3A2, B4GALT7, CSNK1A1, PNP, GNRH1, EXT1, KBTBD2, CFL1, CLEC7A, COQ8B, TEF, BEND6, MYMK, RRM1, ANXA2R, SCGB3A1, KARS1, RPS11, RELB, PRELID3A, ZSWIM7, SACS, DNAJC18,
RHBDF2, BORCS6, COX7B2, CIMIP6, SMAD3, STT3A, CENPN, GPHN, CDK2, FAM234A, CRACDL, DDIT3, REEP5, BRWD1, ANTXRL, FGF5, TRAPPC1, TRIAP1, KLC4, KLF5, AGRN, OR10A3, USP12, EHBP1L1, SESN1,
MRPS18A, YPEL3, RPL13, TAS2R9, NDUFAF4, MCF2L2, LINC01565, MRPL38, COX6B2, SUFU, TICAM1, HMGN4, KLHL10, KNG1, FGF19, PEDS1, KRTAP6-2, CENPL, NAA38, SLC17A9, TPST1, KRT20, DYNLT1, DHX34, RELA,
TSEN54, TOPBP1, PFDN1, CCDC33, MRPS6, ZNF865, GLRX5, DNAJB13, MMP14, KRT34, TMEM220, ORC4, TMC1, EIF4A1, KIFBP, DNAAF5, WBP2, BHLHA15, CCL26, TECPR1, PRPF40B, LY6E, RCC1L, LRRC37B, CDH7,
NHLH2, TARS2, SULT6B1, PEX11A, OLIG2, EIF4ENIF1, GLT8D1, TSPOAP1, VMA12, BAG2, P2RY2, CYB5D1, ZNF142, USP38, RSU1, TSPYL1, METTL3, C19orf47, AICDA, STK11IP, TEX101, HIBCH, ZFP37, AP5B1, LRMDA,
PPIA, GIMAP4, ANP32E, SHROOM2, DNAJC2, SALL4, RRM2, PRELID3B, SRPRA, CPLANE2, DLG3, KRTAP22-1, DERL1, MMP23B, PTP4A3, PPIG, WDR48, PSORS1C2, RBFOX3, NCOR2, MYBPC3, SKA2, UQCRH, COL18A1, EIF3L,
DEFB134, TK1, ARPC2, MARK2, NLRC4, PRELID1, TNFSF12, NPDC1, SEC14L2, G3BP1, RAD18, MAN2C1, STIL, UBFD1, RPLP2, CHRNA10, FXR1, ESPN, PAXBP1, CISD3, ALX1, IPO9, THOC7, APOA4, OSBPL6,
DTD2, CCDC110, DERL2, MAP2K1, RBMS2, ZNF607, PDE12, DUSP19, H2AZ2, CSTB, XPA, CPSF4L, C17orf67, DNAJB6, KHDC3L, PTPA, BIN2, TAF13, ARRDC2, RPL35, TBX3, PARN, TRIM46, MRS2, RIOK3,
APOBEC3B, ZNF280B, IL27RA, CDHR2, RAB40B, STPG2, SACK1A, LBH, LPA, ANAPC5, ALKBH1, SRRM3, HOXA6, SULF1, PAWR, CORO1A, IL31, PABPC1L, SHPK, HYDIN, SMKR1, IL6, COQ7, RAD1, LSS,
NDUFAF6, EBI3, HOOK2, PTPRN, PER1, WBP1, OR51B6, TPSG1, TMEM200C, SERPINB13, PRPF38B, GSTO1, RBM23, NDUFA9, TSHZ3, WSCD2, UBE2I, SLC31A2, ALG5, SLC25A33, COX18, B3GALNT2, EIF2B1, CEBPB, DDX6,
CELA3A, GRK1, OR8D2, CXXC4, CAMK2N2, APOL1, CEP20, MED23, CASKIN2, PFDN5, SIRT4, RHPN1, SORBS2, DEK, NFKBIB, HSDL1, ATP2B4, SIRT3, MKRN3, CA8, ERCC6L, SOSTDC1, PI4KB, CSN3, VAV1,
RPL8, RPF2, DDX50, MBD6, BRF1, NFATC1, GNAT1, C4A, MRPS28, IFI44L, TAC4, TNK2, WDR90, EXOSC1, RPL9, ANKS1B, ZMYND12, MXD4, FOXA3, ATR, UBE2H, LYPD5, RPUSD4, TCHH, VMP1,
ZBP1, KRTAP19-8, LITAF, PIGA, TSLIG3A, PAN2, C16orf96, MTIF2, GSTZ1, H4C3, GPR87, SH3BGR, SCN10A, RPS4X, CDKAL1, AJAP1, PIP5KL1, CD37, HOXC10, OLFM2, CBY3, HOXB3, SMIM43, MSH5, NAA10,
MRPL58, GNPDA2, KIF15, IRX1, ZNF778, KCNJ4, SCAMP2, HROB, SLC38A10, PECR, ACOT8, EEIG1, SFPQ, KRT75, CCN2, GPAA1, LRRN2, SPATA13, CCHCR1, CIT, TEDC2, IRF4, RAC1, PAPOLA, LOXL2,
TRAPPC11, MAP3K5, SGMS1, RGL1, CRTAM, RAP2A, DRD5, CBLL1, CTCF, ASAP1, MRPS11, DHX30, CHRM1, DENND1A, FBXO28, MCM7, TRIML2, CEP95, PAQR3, ACY3, TOP3A, SPACA9, LRFN1, RAB7A, PIN1,
CYP11B1, CORO6, DEFB135, CCDC15, PEA15, CUL2, RBM14, OR1I1, GMFG, LGALS1, KIF26B, TLCD3B, HNF4A, FDPS, SHROOM1, STAG1, OVCH1, PPM1L, PI4K2B, CREB3L4, MKRN2OS, TBX15, ACAD8, TMBIM6, KPRP,
YY1, PHYH, MYF6, SYCP2, BLVRB, DYNLL1, TNFRSF4, RPE65, CASP4, PHTF1, PYDC2, FAM181B, STXBP4, RCHY1, IFT38, AIF1L, PCOLCE2, COPS9, RILPL1, EIF2S3, CDH2, PHB1, NAA50, AHCY, TBC1D30,
CSHL1, STMN1, TCAF1, PCOLCE, CDIPT, MRPS31, FXYD6, PSMD4, C6orf15, MCMDC2, HSD17B8, CTSA, SPO11, ATRX, CABP7, OSGEPL1, CPSF1, MRPS12, AGRP, MSLN, SNX3, OR1J4, CDK15, IVL, GATAD2B,
CTU2, RAD51, CINP, NR2C2, FZD3, ZNF646, ISOC1, ARHGEF1, ACSM2B, S100A6, WDR83OS, SPAST, HDDC2, ZC3HC1, RBFA, OXT, TTC9C, CNTNAP1, TRIB1, FBXO45, CYP51A1, GPHA2, SLC2A8, TGFBR3L, FNTA,
MEIS3, ZNF574, MRPS27, PDLIM1, NUDT8, LAPTM4A, HMSD, MRPL28, LONP1, EIF4G1, PLK4, DUSP28, B4GALT6, DOCK9, SRCAP, DUSP3, MIP, GATA3, COX8A, EDIL3, NKAP, PPWD1, CLPTM1, VDAC3, LNP1,
C1orf116, INTS10, D2HGDH, PGGT1B, NTN1, KLLN, DOCK1, MPC2, NPBWR1, PFAS, ANKRD11, SDHAF4, PPFIA2, RABGAP1L, EMX1, FER, TMEM95, PTK2, TALDO1, KANSL1, NOC2L, LRCH4, SET, RPF1, RBMX,
CALML6, GPT, TECR, SMIM1, HSBP1, EBLN2, ZNF785, IFIT5, MAGEA12, CD5L, BTF3, SLC39A10, LINGO3, CST6, CFAP107, MKNK2, TAMM41, NDUFB5, NAP1L5, MIER1, DLK1, MDS2, PRDX3, LEKR1, TRMT112,
KCNE4, PAM, TMEM52B, CUL5, ASPDH, RHOD, CCR10, PIK3R2, BBIP1, PSMG2, YTHDF2, MARF1, CTPS2, EIF3J, POGLUT2, MAST4, ZNHIT3, MBTPS2, ITPKB, NELL2, OTP, ARG2, C6orf132, MARVELD3, TGM2,
MS4A5, GPR155, CCDC160, CCNYL1, PRORP, BCL2A1, RASAL3, ZWILCH, PSMF1, H4C8, CLDN25, PCSK7, WDR44, ZNF526, MMEL1, TMEM253, ASXL1, GCA, SPRR2G, C14orf39, ATL3, MACROD1, NIPAL3, NEUROD4, GALE,
CAPSL, GPR22, CEP44, NR5A1, GTF3C3, PLEKHM1, FOSL1, PPP4R2, ZFP36L2, PBX2, ADNP2, CCL2, NDUFA2, DAGLB, CYLC1, AKIRIN1, MAGEA8, FAM167B, SERINC4, SATB1, TCEA1, TMEM254, TUT7, FOXJ1, DAG1,
ARL1, MSL3, SNTN, ANKRD61, NDUFB2, HNRNPK, ADPRHL1, HHEX, ZNF85, MAGEA4, SPSB2, HEATR6, CTSZ, ANKLE2, ZSCAN25, DNAH5, SRP14, SLC16A14, HSPA8, SEC61B, ECPAS, SMIM19, FAM228A, RPUSD3, TMEM105,
ROPN1, PLAGL1, OR6N2, POU1F1, PPP3CC, PANK2, CWC22, RCE1, GPR183, WT1, HOXD9, ZCCHC10, UQCRQ, ZNF782, NUP98, CYP21A2, POLR3GL, PRSS45P, CYSLTR1, EMC4, CKS2, CLU, SAP18, RLN3, SUPT3H,
SMU1, BACE1, MBD2, DIO3, PPA2, PEX16, DUSP22, MED27, MYADML2, TMPRSS7, IMPA1, TMEM100, PPP4C, DHPS, ZNF580, AUP1, TFDP1, CYB5A, NPY, QKI, GINS4, OIP5, YWHAB, COL9A3, ZNF689,
FCGR2B, AKR7A2, NPAT, CCL20, RBM11, AMT, FGF22, IFI27L2, NET1, PTGES2, PRR13, PEG3, HCAR2, IGF1, MTHFR, CD47, ABHD15, BPIFA2, CYTH4, EIF1B, STEAP3, LIMD2, ARRDC3, ZNF229, PTK6,
MAP3K11, EYA4, DNAAF11, DNAJA1, ARL6IP6, GLYCTK, GSTK1, TMEM233, HHIPL2, PWWP3A, HADHA, GTF2H4, SRRT, BTBD1, PPP2R5E, RBM17, TWF2, WNT6, C1orf105, YWHAG, MYRFL, CCR5, CAPN5, SMLR1, SLC11A1,
GNG12, FAM111A, ITGA11, SLC30A9, FBN3, KNL1, ACBD3, WFDC2, NUDT22, KLF9, URI1, NXNL1, NOL7, GUCA1A, PRKCE, APOE, TM7SF2, DVL2, MVB12B, OSBPL11, PCK2, ZNF100, XG, GON4L, H1-4,
TSSK4, SMARCA5, PTPMT1, FURIN, RGS10, ADSS2, INHBC, AQP8, NECAB3, DISP2, PTAR1, MED14, CCDC80, BLOC1S2, NOD2, KIAA1755, SNX24, MTRES1, RPP38-DT, GPATCH2, PAIP2, SRRM1, ZNF532, RFPL2, NDUFB7,
COX6A2

Screen: Cell-essential genes in G564NS-Cas9
Hit genes have a minimum BF of 3
Cells: G564NS-Cas9 (Glioblastoma Cell Line)
Setup: Timecourse, 14 Doublings
Phenotype: cell proliferation
